# BRL-15572

Organism: Homo sapiens
Source: Enrichr library LINCS L1000 Chem Pert Consensus Sigs
Set type: genes differentially expressed after treatment with a drug or compound
Resource: https://maayanlab.cloud/sigcom-lincs/#/Download

Up-regulated or higher (247):
A2M, ABCG2, ABHD3, ABL1, ACTA2, ACTG2, ADAMDEC1, ADGRL3, AFP, AHSG, AKAP1, ALB, ANG, ANO1, APOA2, APOB, APOBEC3B, APOC2, APOH, ARHGAP15, ARL6IP5, ATP1B3, ATP9A, BCAS1, BEX1,
BMP2, BMPR1A, BTG2, CA4, CAMK2N1, CCDC86, CCL4, CCL5, CCNG1, CD177, CD38, CD96, CD99, CDC20, CDC5L, CDH1, CDS1, CEBPZ, CES1, CFDP1, CHGA, CNN1, COCH, COL4A5, COL4A6,
COTL1, CPE, CPT1A, CRABP1, CREM, CRTC3, CTSK, CTSS, CX3CL1, CXCL9, CYB5R3, DAXX, DCK, DDX3X, DEK, DEPTOR, DHRS11, DLK1, DMXL1, DNMT3B, EDNRA, ELF1, ENOPH1, EPCAM, EPN2,
FABP4, FAM174B, FCGBP, FGF13, FILIP1L, FN1, FNBP1, FOXG1, FRZB, FZD5, FZD6, G3BP2, GAL, GALNT12, GCH1, GIMAP6, GINS2, GNAL, GNAS, GPC3, GPM6B, GPNMB, GTPBP8, HAT1, HEPH,
HEY1, HIC2, HIRA, HLA-DPA1, HLA-DPB1, HMG20B, HMGA1, HMGB2, HSD11B2, HSD17B2, HSPA8, IARS2, IDO1, IGF2BP3, IL17RB, INSM1, IQGAP2, ISG20, ITGA8, ITM2A, ITM2C, ITPR1, KCNAB1, KCNN2, KDM3A,
KPNA2, KRT15, LASP1, LCK, LEFTY1, LEMD3, LMOD1, LOXL1, LRRC1, LTBP1, MAF, MAGI2, MAN1A1, MAP7, MAPK6, MARK4, MATN2, MBNL1, MCM2, MCTP1, MDK, MEIS2, MEP1A, MFAP4, MSH2,
MYH11, MYO1D, NANS, NCOA4, NDC80, NGRN, NME4, NR2F1, NRXN1, NTRK2, NUAK1, OLFM1, PADI2, PARM1, PBK, PBX3, PCGF2, PCLAF, PCNA, PCOLCE2, PCSK1N, PCYOX1, PDZRN3, PEG3, PELO,
PIEZO1, PIP4K2B, PIR, PITPNC1, PLAC8, PLCE1, PLCXD1, PLLP, PLN, PLPP3, PNMA1, PRDX4, PRKACB, PRKCB, PROM1, PRPSAP1, PSMB3, PSMD10, PSMD11, PSMD2, PTPRN2, RALBP1, RASA4, RBP4, RGS1,
RGS10, RNF128, ROBO1, RTN1, SAT1, SCG2, SCRG1, SDC2, SERPINA3, SERPINF1, SERPINI1, SFRP1, SH3BGRL, SI, SLC6A8, SMAD2, SMARCA1, SMS, SNTB2, SNX10, SOBP, SPA17, SPARCL1, SPHK1, SRPX,
STON1, SUV39H1, SYNM, TAB2, TCF7L1, TDP2, TENT5A, TFF1, TGFBR3, TMEM255A, TNFAIP8, TOX3, TXNIP, TYMS, UGP2, VPS28, VWF, WFDC1, YBX1, YES1, ZNF207, ZNF589

Down-regulated or lower (245):
ABCB4, ACSL1, ADAMTS3, ADAMTS5, AGRN, AHCYL1, AKR1B1, ALDH8A1, ALOX5, ALOX5AP, AMIGO2, AMOTL2, AQP3, AQP9, ARG1, ARHGAP29, ARHGEF10, ATP2B1, BANK1, BBOX1, BICC1, BIN1, BPIFA1, BUD23, C3,
C4BPA, C6, CA12, CASP1, CASP2, CD19, CD55, CD72, CD79B, CD9, CDC25B, CDH2, CDH6, CDKN1A, CEACAM6, CELSR1, CEMIP, CFB, CFI, CFP, CHI3L1, CHST15, CKM, CNPY3, COL5A1,
CPA4, CSRP3, CSTA, CTBP2, CXCL2, CXCL8, CYB5A, CYBB, CYP1B1, CYP2A6, CYTL1, DAB2, DAPK1, DDX21, DEFB1, DHCR24, DNAJA3, DNAJB2, DOK5, DRAM1, DUSP4, EBLN2, ECM1, ELF3, EMX2,
ENO3, ENTPD4, EPHX1, EREG, EZR, F3, FAM3C, FBN2, FBXO11, FBXO21, FCN1, FJX1, FLG, FOLR1, FOSL2, FPR1, FSTL1, GAB2, GDF15, GDI1, GGCX, GLYAT, GMPR, GNG11, HAL,
HEATR1, HMGCS1, HMOX1, HOPX, IFI27, IFI44L, IFI6, IFITM2, IFITM3, IGFBP2, IGFBP4, IL1R1, IRF7, IRS2, ITGAM, ITGBL1, KCTD12, KLF7, KLHL41, KLK10, KLK11, KRT10, KRT14, KRT17, KRT5,
KRT7, LAMP5, LAPTM4B, LCN2, LGR5, LHFPL6, LIF, LILRA2, LPCAT1, LPL, LST1, LY6E, LYPD1, MAGEA11, MAP4K4, MARCO, METTL17, MMP7, MSLN, MTRR, MYBPC2, MYH2, MYL1, MYL2, NAMPT,
NAT1, NEO1, NETO2, NNMT, NPR1, ORMDL2, P3H2, PARP2, PDZK1IP1, PFKFB3, PFKM, PGGHG, PI3, PIN1, PLAAT3, PNMA2, PRG2, PSAT1, PTH2R, PTPRE, PTX3, PXDN, PYCARD, RHOB, RNASE1,
RPIA, RPS6KA2, RRS1, RUFY2, RUNX1, S100A12, S100A2, S100A6, S100A8, S100A9, SCAF4, SCAND1, SCEL, SCGB2A2, SCNN1A, SDC4, SFTPB, SGK1, SHMT2, SLC25A14, SLC27A3, SLC30A1, SLC34A2, SLC47A1, SLC75A1,
SLCO1B3, SLPI, SMC6, SMPX, SRD5A1, ST3GAL5, STAB1, STK32B, STUB1, SYT1, TACSTD2, TCL1A, TCN1, TFPI2, THBS1, THY1, TIMM22, TLR4, TMEM147, TMEM45A, TNFSF10, TNNC2, TNNI1, TNNI2, TPM3,
TRIM16, TTN, TUBA4A, TXNDC9, UBE3C, UGCG, UQCRQ, VCAM1, VPREB3, VTCN1, WASHC4, WNT5A, WT1, WWC3, XAF1, ZBTB18, ZFP36L1, ZNF217, ZNF586, ZYX
